Organism: Homo sapiens
Source: Enrichr library Old CMAP
Set type: genes differentially expressed after treatment with a drug or compound
Resource: http://www.broadinstitute.org/cmap/

Up-regulated or higher (100):
- NTF3 (neurotrophin 3)
- SLC1A3 (solute carrier family 1 member 3)
- FCGR2C (Fc gamma receptor IIc (gene/pseudogene))
- C8ORF60
- CST2 (cystatin SA)
- BMP1 (bone morphogenetic protein 1)
- PKP2 (plakophilin 2)
- ZNF286A (zinc finger protein 286A)
- CATSPERZ (catsper channel auxiliary subunit zeta)
- EPHB2 (EPH receptor B2)
- NPC1 (NPC intracellular cholesterol transporter 1)
- CNOT2 (CCR4-NOT transcription complex subunit 2)
- MORC1 (MORC family CW-type zinc finger 1)
- NF1 (neurofibromin 1)
- TUBA3C (tubulin alpha 3c)
- SLC4A7 (solute carrier family 4 member 7)
- HNRNPM (heterogeneous nuclear ribonucleoprotein M)
- GJB3 (gap junction protein beta 3)
- IRF4 (interferon regulatory factor 4)
- FOXG1 (forkhead box G1)
- BRINP1 (BMP/retinoic acid inducible neural specific 1)
- CYP17A1 (cytochrome P450 family 17 subfamily A member 1)
- PDGFD (platelet derived growth factor D)
- RBM5 (RNA binding motif protein 5)
- CEP41 (centrosomal protein 41)
- WSB1 (WD repeat and SOCS box containing 1)
- ARHGEF28 (Rho guanine nucleotide exchange factor 28)
- POU4F1 (POU class 4 homeobox 1)
- GRPR (gastrin releasing peptide receptor)
- CLCN7 (Cl-/H+ antiporter 7)
- RGS12 (regulator of G protein signaling 12)
- CA9 (carbonic anhydrase 9)
- TRPM3 (transient receptor potential cation channel subfamily M member 3)
- TNFRSF13B (TNF receptor superfamily member 13B)
- RPS6KA6 (ribosomal protein S6 kinase A6)
- CD200 (CD200 molecule)
- RNF126P1 (ring finger protein 126 pseudogene 1)
- ADAM22 (ADAM metallopeptidase domain 22)
- MINK1 (misshapen like kinase 1)
- RABEP2 (rabaptin, RAB GTPase binding effector protein 2)
- TIAL1 (TIA1 cytotoxic granule associated RNA binding protein like 1)
- ALOX12 (arachidonate 12-lipoxygenase, 12S type)
- RPL23AP32 (ribosomal protein L23a pseudogene 32)
- MMP14 (matrix metallopeptidase 14)
- OVOL2 (ovo like zinc finger 2)
- SOX10 (SRY-box transcription factor 10)
- URB1 (URB1 ribosome biogenesis factor)
- TBC1D22B (TBC1 domain family member 22B)
- VAMP2 (vesicle associated membrane protein 2)
- RAD23B (RAD23 nucleotide excision repair protein B)
- RPS4Y1 (ribosomal protein S4 Y-linked 1)
- COL1A1 (collagen type I alpha 1 chain)
- GPR18 (G protein-coupled receptor 18)
- MLLT10 (MLLT10 histone lysine methyltransferase DOT1L cofactor)
- MCAM (melanoma cell adhesion molecule)
- AZGP1 (alpha-2-glycoprotein 1, zinc-binding)
- SKAP1 (src kinase associated phosphoprotein 1)
- SLC9A7 (solute carrier family 9 member A7)
- CD248 (CD248 molecule)
- MGAT5 (alpha-1,6-mannosylglycoprotein 6-beta-N-acetylglucosaminyltransferase)
- INHBA (inhibin subunit beta A)
- PIK3IP1 (phosphoinositide-3-kinase interacting protein 1)
- ZNF407 (zinc finger protein 407)
- SAA4 (serum amyloid A4, constitutive)
- PRSS53 (serine protease 53)
- ALDOB (aldolase, fructose-bisphosphate B)
- SNAPC3 (small nuclear RNA activating complex polypeptide 3)
- LOC100293559
- PLIN2 (perilipin 2)
- PDE4B (phosphodiesterase 4B)
- AHI1 (Abelson helper integration site 1)
- GPR37 (G protein-coupled receptor 37)
- PRKACA (protein kinase cAMP-activated catalytic subunit alpha)
- CDK13 (cyclin dependent kinase 13)
- EIF1 (eukaryotic translation initiation factor 1)
- LHX1 (LIM homeobox 1)
- TRIP11 (thyroid hormone receptor interactor 11)
- DICER1 (dicer 1, ribonuclease III)
- TMT1A (thiol methyltransferase 1A)
- NEDD4L (NEDD4 like E3 ubiquitin protein ligase)
- EN2 (engrailed homeobox 2)
- ZFP64 (ZFP64 zinc finger protein)
- N4BP3 (NEDD4 binding protein 3)
- TOX (thymocyte selection associated high mobility group box)
- SPDEF (SAM pointed domain containing ETS transcription factor)
- ACTA2 (actin alpha 2, smooth muscle)
- CA5B (carbonic anhydrase 5B)
- DOCK5 (dedicator of cytokinesis 5)
- SLCO4C1 (solute carrier organic anion transporter family member 4C1)
- REST (RE1 silencing transcription factor)
- R3HDM1 (R3H domain containing 1)
- CD80 (CD80 molecule)
- PDLIM5 (PDZ and LIM domain 5)
- SLC30A3 (solute carrier family 30 member 3)
- GABRR2 (gamma-aminobutyric acid type A receptor subunit rho2)
- CRHR1 (corticotropin releasing hormone receptor 1)
- FBXW10B (F-box and WD repeat domain containing 10B)
- SERHL2 (serine hydrolase like 2)
- CST4 (cystatin S)
- OMG (oligodendrocyte myelin glycoprotein)

Down-regulated or lower (100):
ABCA3, ABHD14A, ACTG2, AGBL5, ARHGDIB, ARID3B, ATP13A2, BMP4, CBX7, CBX8, CCDC85C, CHML, CLCF1, CNTRL, DDX43, DGAT1, DGCR11, DHRS3, DLEU2, DMTN, DNAJA4, DUSP8, DYNC2H1, EFHD2, FAN1,
FFAR2, FLT4, FRK, FSCN1, GLS2, GSTA4, GSTCD, GTF3C5, HOXC13, IFT70A, IGSF1, INPP5E, ITPKB, KBTBD11, KIAA0894, KIF13B, KREMEN2, LAMB2, LAMB3, LY6D, LZTS3, MAB21L4, MACF1, MARK4, MAST3,
MB, MINDY3, NDST2, NOS1AP, NT5E, NUP62CL, NXPE3, OR7E47P, ORAI3, PDE12, PDK1, PHF14, PIGZ, PIK3C2B, PIM2, PLEKHA6, PNPLA6, PRKAB2, PRPH, RASL11B, RASSF1, RETN, RFNG, RPAP1, RPGRIP1L,
RPL10L, SEMA4A, SHARPIN, SLC20A2, SLC25A22, SLC68A1, SP1, STEEP1, STX1A, SUN2, TBC1D17, TLR2, TMEM183A, TMEM209, TPCN1, TRIM5, TTLL1, USP19, VCPIP1, ZBTB48, ZC3H3, ZFHX2, ZNF329, ZNF639, ZNF862

Gene list: hydrastine hydrochloride-2889
